# 3d CPP

Organism: Rattus norvegicus
Source: Enrichr library TG GATES 2020
Set type: genes differentially expressed in rat or human cells and tissues after a compound
Resource: https://toxico.nibiohn.go.jp/english/

Genes (145):
- Acsm2 (acyl-CoA synthetase medium-chain family member 2)
- Adss1 (adenylosuccinate synthase 1)
- Ahsp (alpha hemoglobin stabilizing protein)
- Akr7a3 (aldo-keto reductase family 7 member A3)
- Alas2 (5'-aminolevulinate synthase 2)
- Aldh1a1 (aldehyde dehydrogenase 1 family, member A1)
- Aldh1a7 (aldehyde dehydrogenase family 1, subfamily A7)
- Alox15 (arachidonate 15-lipoxygenase)
- Aox1 (aldehyde oxidase 1)
- Aplp1 (amyloid beta precursor like protein 1)
- Apoa4 (apolipoprotein A4)
- Apol7a (apolipoprotein L7A)
- Apol9a (apolipoprotein L9a)
- Arhgap11a (Rho GTPase activating protein 11A)
- Aspm (assembly factor for spindle microtubules)
- Atp1b1 (ATPase Na+/K+ transporting subunit beta 1)
- Aurkb (aurora kinase B)
- Birc5 (baculoviral IAP repeat-containing 5)
- Bub1 (BUB1 mitotic checkpoint serine/threonine kinase)
- C2h4orf46 (similar to human chromosome 4 open reading frame 46)
- Ccna2 (cyclin A2)
- Ccnb1 (cyclin B1)
- Ccnb2 (cyclin B2)
- Ccnf (cyclin F)
- Cdca2 (cell division cycle associated 2)
- Cdca3 (cell division cycle associated 3)
- Cdkn3 (cyclin-dependent kinase inhibitor 3)
- Cenpf (centromere protein F)
- Cenpn (centromere protein N)
- Cenpw (centromere protein W)
- Cidea (cell death-inducing DFFA-like effector a)
- Cks2 (CDC28 protein kinase regulatory subunit 2)
- Creg1 (cellular repressor of E1A-stimulated genes 1)
- Cxcl9 (C-X-C motif chemokine ligand 9)
- Cyp2j4 (cytochrome P450, family 2, subfamily j, polypeptide 4)
- Cyp4a8 (cytochrome P450, family 4, subfamily a, polypeptide 8)
- Dact2 (dishevelled-binding antagonist of beta-catenin 2)
- Dctpp1 (dCTP pyrophosphatase 1)
- Dlgap5 (DLG associated protein 5)
- Dtx4 (deltex E3 ubiquitin ligase 4)
- Ect2 (epithelial cell transforming 2)
- Elovl2 (ELOVL fatty acid elongase 2)
- Ephx2 (epoxide hydrolase 2)
- Esco2 (establishment of sister chromatid cohesion N-acetyltransferase 2)
- Espl1 (extra spindle pole bodies like 1, separase)
- Ezh2 (enhancer of zeste 2 polycomb repressive complex 2 subunit)
- Fabp2 (fatty acid binding protein 2)
- Fabp4 (fatty acid binding protein 4)
- Fabp5 (fatty acid binding protein 5)
- Fads2 (fatty acid desaturase 2)
- Fam117b (family with sequence similarity 117, member B)
- Fam222a (family with sequence similarity 222, member A)
- Fbxo33 (F-box protein 33)
- Fmo5 (flavin containing dimethylaniline monoxygenase 5)
- Gfra1 (GDNF family receptor alpha 1)
- Glyatl2 (glycine-N-acyltransferase-like 2)
- Golga4 (golgin A4)
- Gpt (glutamic--pyruvic transaminase)
- Gsta3 (glutathione S-transferase alpha 3)
- Gstm7 (glutathione S-transferase, mu 7)
- H2ax (H2A.X variant histone)
- H2az1 (H2A.Z variant histone 1)
- H2bc21 (H2B clustered histone 21)
- Haus4 (HAUS augmin-like complex, subunit 4)
- Hbb-b1 (hemoglobin, beta adult major chain)
- Hmmr (hyaluronan-mediated motility receptor)
- Hnrnpa1 (heterogeneous nuclear ribonucleoprotein A1)
- Hspa4l (heat shock protein family A (Hsp70) member 4 like)
- Id4 (inhibitor of DNA binding 4)
- Ifi27l2a (interferon, alpha-inducible protein 27 like 2A)
- Ifi44 (interferon-induced protein 44)
- Igf2bp3 (insulin-like growth factor 2 mRNA binding protein 3)
- Igfbp3 (insulin-like growth factor binding protein 3)
- Ildr2 (immunoglobulin-like domain containing receptor 2)
- Inhba (inhibin subunit beta A)
- Iqgap3 (IQ motif containing GTPase activating protein 3)
- Irf7 (interferon regulatory factor 7)
- Kif11 (kinesin family member 11)
- Kif18b (kinesin family member 18B)
- Kif20a (kinesin family member 20A)
- Kif20b (kinesin family member 20B)
- Kif22 (kinesin family member 22)
- Kif23 (kinesin family member 23)
- Kifc1 (kinesin family member C1)
- Klhl42 (kelch-like family, member 42)
- Cdk1 (cyclin-dependent kinase 1)
- Lgals3bp (galectin 3 binding protein)
- Lgsn (lengsin, lens protein with glutamine synthetase domain)
- LOC501038
- Lpin1 (lipin 1)
- Mad2l1 (mitotic arrest deficient 2 like 1)
- Mcm4 (minichromosome maintenance complex component 4)
- Melk (maternal embryonic leucine zipper kinase)
- Mest (mesoderm specific transcript)
- Mki67 (marker of proliferation Ki-67)
- Mrpl50 (mitochondrial ribosomal protein L50)
- Ms4a6a (membrane spanning 4-domains A6A)
- Mx1 (MX dynamin like GTPase 1)
- Mxd3 (Max dimerization protein 3)
- Ncaph (non-SMC condensin I complex, subunit H)
- Nlk (nemo like kinase)
- Nqo1 (NAD(P)H quinone dehydrogenase 1)
- Nusap1 (nucleolar and spindle associated protein 1)
- Otub2 (OTU deubiquitinase, ubiquitin aldehyde binding 2)
- Parp14 (poly (ADP-ribose) polymerase family, member 14)
- Parpbp (PARP1 binding protein)
- Pclaf (PCNA clamp associated factor)
- Pcp4l1 (Purkinje cell protein 4-like 1)
- Per2 (period circadian regulator 2)
- Pira2 (paired-Ig-like receptor A2)
- Plk1 (polo-like kinase 1)
- Prc1 (protein regulator of cytokinesis 1)
- Pttg1 (PTTG1 regulator of sister chromatid separation, securin)
- Qrich1 (glutamine-rich 1)
- Racgap1 (Rac GTPase-activating protein 1)
- Rad18 (RAD18 E3 ubiquitin protein ligase)
- Rell1 (RELT-like 1)
- Rps27l (ribosomal protein S27-like)
- Rrm1 (ribonucleotide reductase catalytic subunit M1)
- Sack1d (scaffolding CK1 anchoring protein D)
- Shisa3 (shisa family member 3)
- Ska1 (spindle and kinetochore associated complex subunit 1)
- Slc16a10 (solute carrier family 16 member 10)
- Slc34a2 (solute carrier family 34 member 2)
- Smc2 (structural maintenance of chromosomes 2)
- Spc24 (SPC24 component of NDC80 kinetochore complex)
- Spc25 (SPC25 component of NDC80 kinetochore complex)
- Spdl1 (spindle apparatus coiled-coil protein 1)
- Spmip11 (sperm microtubule inner protein 11)
- St6galnac4 (ST6 N-acetylgalactosaminide alpha-2,6-sialyltransferase 4)
- Tap1 (transporter 1, ATP binding cassette subfamily B member)
- Tcf19 (transcription factor 19)
- Tent5a (terminal nucleotidyltransferase 5A)
- Top2a (DNA topoisomerase II alpha)
- Ttk (Ttk protein kinase)
- Tubb5 (tubulin, beta 5 class I)
- Tubb6 (tubulin, beta 6 class V)
- Uba7 (ubiquitin-like modifier activating enzyme 7)
- Ube2c (ubiquitin-conjugating enzyme E2C)
- Ugt2b1 (UDP glucuronosyltransferase 2 family, polypeptide B1)
- Ugt2b34l1 (UDP glucuronosyltransferase 2 family, polypeptide B34 like 1)
- Uhrf1 (ubiquitin-like with PHD and ring finger domains 1)
- Uri1 (URI1, prefoldin-like chaperone)
- Vbp1 (VHL binding protein 1)
- Zwilch (zwilch kinetochore protein)
